CPC013 HCC515 6H-st4029573-10.0
Homo sapiens, Enrichr library LINCS L1000 Chem Pert

Set type: genes differentially expressed after treatment with a drug or compound
Resource: https://clue.io/

Up-regulated or higher (63):
C11orf71, DICER1, ZPBP, MELK, CBLL1, PRCP, AKAP8L, CLEC16A, POLR1HASP, IGHM, CCDC59, MBNL1, ZYX, CLTB, PHGDH, ATG4B, ARHGAP35, MAOB, ZNHIT3, HSPH1, ZZEF1, KIRREL1, AKR1B1, APEH, HNF4G,
CD44, NOP16, ZNF586, ZNRF4, HTR3A, ZSCAN12, ITGB5, KIF5C, RBMS1, ELAC2, HSP90B1, HNRNPA3, TMEM97, UTP14A, BSPRY, CENPC, CCKBR, ZNF93, PLXNB2, ZNF839, ZP2, MMP1, ZNHIT1, PTPN1, FOXC2,
UBE3B, ZNF84, ARHGAP33, PTMA, PTK2B, ZRSR2, EML3, EN1, NREP, ZSCAN16, RPP38, CD84, AMDHD2

Down-regulated or lower (45):
HNRNPL, CLEC1B, HLA-DMA, GNG5, RETREG2, APOBEC3G, NRSN2, LSM14A, BNC2, DUSP4, ALDOA, CCNC, CACNB1, CCL19, DNAH3, SGF29, CHRNG, NMT1, ALDH9A1, ADK, LMF2, NRTN, IGF2R, TMEM230, CASKIN2,
CAPN1, CHML, GPAA1, ADCY9, IDH2, APMAP, DTNB, FRMPD4, RPA2, GPRASP3, LINC01565, MARS1, ELK1, ILK, NRF1, GDI2, KCNA3, HLA-DRA, EDEM1, PIK3C2B
